Set: Genes Up-Regulated In Expression In Cortex Of 7 D CTCF cKO Mice GSE38673
Species: Mus musculus
Database: Enrichr library HDSigDB Mouse 2021
Study: GSE38673
Set type: gene signatures collected for Huntington's disease research
Resource: https://www.hdinhd.org/

Genes (15):
Adcyap1 Bbx Carmil2 Ccdc136 Coch Gata3 Hsd3b9 Lrp1b Mars2 Mnd1 Parp3 Plagl1 Plcl1 Prkd1 Taf3
